Gene set: N6-methyladenosine-5332
Species: Homo sapiens
Database: Harmonizome dataset CMAP Signatures of Differentially Expressed Genes for Small Molecules
Set type: small molecule perturbation
Association: gene-small molecule associations by differential expression of gene following small molecule perturbation
Measurement: gene expression by microarray

Increased expression (100):
RANBP3, AKR1C3, IL4R, CLSTN2, BSDC1, TSKU, EMC1, SLC2A10, MED16, WAS, FZR1, ZNF552, HERC6, ZNF573, NF2, SPINK5, MARK4, AP1S2, TMEM242, PPT2, BMERB1, MAPKAPK2, HMOX1, UTY, TLE3,
RECQL5, MTM1, GIT2, GPR107, CTC1, ATG2A, EWSR1, TRAK1, IRF2BP1, RS1, NCOA2, ARFRP1, APBB2, DOK4, PDCD2, MCOLN1, RANBP1, FKBP5, ZNF350, DOCK9, RAD54B, STAT5B, BAZ1B, PARVB, ABHD6,
ATP9A, BRD4, CCHCR1, ANKRD26, RAB36, NKX3-2, PIP5K1A, ERN2, OGFR, GABRB2, RNF2, IFIT1, TJAP1, RIN2, STMN1, BDH2, KLF3, RAPGEF2, CEACAM6, CLIP1, SIN3B, CDC14B, PRODH, ACRV1, TCF7L2,
AQP3, ODAD2, MPPE1, CHKB, ZNF79, GARRE1, CCNO, WIPI2, FRK, TXNIP, DOK1, ATP8B2, ZNF492, BTBD7, RXRA, YLPM1, PPP2R3A, APC, ZBTB48, DEPDC1, BRF1, ARPC4, EDRF1, GSTM4, CCDC9

Decreased expression (97):
SIRT2, SND1-IT1, FBXW7, CHST11, BRPF1, SEMA4A, EVL, ZNF134, NES, ZNF510, TRAF6, SLC27A6, PLCXD1, CD82, PPIP5K1, ALG12, CDK5RAP2, ANKS1A, WDR76, KCNMB3, EPHA4, MCRS1, SLC2A8, BBS10, H2BC10,
CIC, KRT8P12, ZNF692, PCSK7, NAB2, PLD3, SMPDL3B, PRSS22, UBQLN4, NSMF, BSCL2, STK16, PRICKLE3, ZNF8, CINP, TMPRSS3, IRAK4, CNNM1, GSTM2, EHHADH, COCH, PDP1, RSPH14, FAM168B, THBS3,
AEN, GSTT1, S100A6, PLA2G3, ABLIM3, PRPH, TRIM66, ACADSB, CD320, FAM193B, ZCWPW1, GRAMD4, AFF4, NPFFR1, CEP85, RASSF1, ZNF580, ZNF668, H2AC11, PPOX, LIG4, CLDN15, H2AC17, BAK1, RPL13P5,
ACTR3B, LRIG1, PILRB, HLA-DRB1, XPNPEP3, BABAM1, RABGGTA, RPL23AP32, H2BC6, SNX15, KRABD4, KLHL26, CWF19L1, LUC7L, ZNF124, RBM42, SCUBE2, CA11, IMPDH1, TUBA3D, CUEDC1, AGO3
